# TFDP1

Organism: Homo sapiens
Source: Harmonizome dataset CM4AI KOLF21J CRISPRi Gene Perturbation Atlas
Set type: gene perturbation
Association: gene-gene perturbation associations by differential expression of gene A following perturbation of gene B
Measurement: gene expression by RNA-seq

transcription factor Dp-1. This gene encodes a member of a family of transcription factors that heterodimerize with E2F proteins to enhance their DNA-binding activity and promote transcription from E2F target genes. The encoded protein functions as part of this complex to control the transcriptional activity of numerous genes involved in cell cycle progression from G1 to S phase. Alternative splicing results in multiple transcript variants. Pseudogenes of this gene are found on chromosomes 1, 15, and X.[provided by RefSeq, Jan 2009] (NCBI Entrez Gene Database, 7027)

Increased expression (287):
SLC6A4, OLIG1, GDNF, NFAM1, RSPO1, TNFSF10, PBOV1, FLI1, RFPL3, ADGB, B3GALT2, PCDH8, KCNJ4, GJB1, SKOR1, VTN, FAM180A, ZNF492, CELA3B, SLC35G6, WNT3A, SOX18, TOMM20L, TBX15, TNFSF15,
MRPL53, TMEM71, TMEM89, PNOC, GAD2, CCDC83, BTBD16, WFDC13, CD3G, CD3E, ABRA, PITX2, ANKRD30B, CD226, ICAM4, HIC1, HAND1, NMUR1, MUC22, TREML2, CRYGA, BHMT2, TAS2R13, MYO1A, ASGR2,
ATP1A4, C2orf78, ITIH3, PRR29, NLRP9, OR9H1, DDC, ROPN1L, SPIC, KRT86, BDKRB2, HSPA6, C10orf53, SMTNL1, MAGIX, TBX10, LTK, PHF24, TLE7, H1-6, LRRC8C-DT, LOC124906010, PEAK3, MAJIN, CFAP107,
JAML, MAB21L4, GASK1B, HTD2, ALPG, H3-5, LTF, LGSN, TAS1R1, KLHL30, ACTL10, LIPC, OR2A5, OR2A1, ZNF99, SYCP2, FER1L6, GJA9, HRH4, CST11, MTNR1B, RHOXF2, LTBP2, SAMD15, PTH,
C7, ALG10B, CREB3L3, MYH13, MSX1, C10orf67, DAO, CCR6, FOSL2, ABCC9, KCNA6, ZNF676, POU2AF1, TOPAZ1, BAHCC1, TRIM29, SHISA8, KMO, TMIGD2, CCL17, HOPX, GPR37L1, FADS6, EGR3, ZFP92,
EPGN, DAND5, CBX8, PAGE4, TTBK1, GRK1, CLRN1, CTAGE9, OR56A4, RGS11, ZNF703, CCL25, FNDC9, PALMD, GAL3ST2, CYP2A6, CAMK2B, TBC1D10C, WFDC8, CALHM1, NPHS2, FITM1, TTC16, POPDC2, TAGAP,
FKBP1C, PADI4, OR4D2, PGR, MYLK2, ALDH3A1, ORM2, TCN1, NKX6-2, SERPINC1, KCNA7, CEACAM20, VMO1, OR52N5, MYBPC1, TMEM31, BPIFC, SPNS3, VTCN1, SNTN, NT5DC4, SLC17A8, ARL13A, SLCO2B1, ZNF596,
FGF18, SIGLEC11, DMRTC1, IFNK, VWF, FCAR, ATP10B, B4GALNT2, WSCD2, FRRS1L, UACA, PFN4, KLK1, RNF166, GSTO1, SEMA3D, PPL, VEZT, HPSE2, TBC1D17, ITIH4, GPR39, MOGS, CD164L2, RCN1,
DLGAP2, DENND4C, DNAJC16, PTPRQ, DPPA3, CPM, TMEM171, CLDN18, MUC1, PLAC8, ACKR3, ABCD1, ICAM2, TAS2R4, RPH3A, HSD11B1L, AP1S3, UHMK1, NEXMIF, TPTE, ILDR2, ANKRD13A, MS4A13, WRAP73, EPG5,
WDR53, BTN3A1, LRRC59, VAPB, EFNA4, UBP1, IRX2, FAR1, KDM8, TTC23, SBSPON, ERAP1, TXNL4B, AP3M1, NFX1, DHX58, DGKG, JAZF1, TPM1, KPNA5, LANCL1, ZNF808, CCDC180, ATXN7L3B, MKX,
CNST, MRPL36, ING1, PIANP, POLD3, GRSF1, L3MBTL3, DPP3, FSBP, ANKRD40, ZWINT, AGAP9, PHLPP1, NARS1, PHF19, TNFRSF10B, TFE3, ADAM22, CLASP1, VPS35, ANKRD12, FKBP6, GALNT12, VAMP8, TRIM13,
RPL27, ASB7, DDX60L, TACR1, KDM4B, LRRC1, ADPRS, TMEM131L, SPTY2D1, EIF4B, COG6, MYO1C

Decreased expression (124):
- DIRAS1 (DIRAS family GTPase 1)
- SFRP5 (secreted frizzled related protein 5)
- SPINK1 (serine peptidase inhibitor Kazal type 1)
- ABI3BP (ABI family member 3 binding protein)
- CHTF8 (chromosome transmission fidelity factor 8)
- KIRREL2 (kirre like nephrin family adhesion molecule 2)
- TRPM2 (transient receptor potential cation channel subfamily M member 2)
- LRATD1 (LRAT domain containing 1)
- GABRB2 (gamma-aminobutyric acid type A receptor subunit beta2)
- TMEM150B (transmembrane protein 150B)
- ALOX15B (arachidonate 15-lipoxygenase type B)
- BLNK (B cell linker)
- DDX4 (DEAD-box helicase 4)
- KLF1 (KLF transcription factor 1)
- CCDC120 (coiled-coil domain containing 120)
- PIH1D2 (PIH1 domain containing 2)
- HHEX (hematopoietically expressed homeobox)
- SPHK1 (sphingosine kinase 1)
- FOSB (FosB proto-oncogene, AP-1 transcription factor subunit)
- RASL10A (RAS like family 10 member A)
- SCGN (secretagogin, EF-hand calcium binding protein)
- SERPINA5 (serpin family A member 5)
- C11orf42 (chromosome 11 open reading frame 42)
- CRACDL (CRACD like)
- RPL3L (ribosomal protein L3 like)
- ZNF843 (zinc finger protein 843)
- CFAP126 (cilia and flagella associated protein 126)
- FCRLB (Fc receptor like B)
- AMH (anti-Mullerian hormone)
- RAD9B (RAD9 checkpoint clamp component B)
- SPAG6 (sperm associated antigen 6)
- PCDHGA12 (protocadherin gamma subfamily A, 12)
- RAB36 (RAB36, member RAS oncogene family)
- HLA-DMB (major histocompatibility complex, class II, DM beta)
- NPIPB12 (nuclear pore complex interacting protein family member B12)
- DCLK2 (doublecortin like kinase 2)
- ITLN2 (intelectin 2)
- CPTP (ceramide-1-phosphate transfer protein)
- FOXK2 (forkhead box K2)
- ATP9B (ATPase phospholipid transporting 9B)
- FMO5 (flavin containing dimethylaniline monoxygenase 5)
- TFDP1 (transcription factor Dp-1)
- PROK2 (prokineticin 2)
- TBC1D5 (TBC1 domain family member 5)
- GSG1L (GSG1 like)
- NDUFB6 (NADH:ubiquinone oxidoreductase subunit B6)
- LIPG (lipase G, endothelial type)
- ATP5MG (ATP synthase membrane subunit g)
- SDCBP (syndecan binding protein)
- SMCHD1 (structural maintenance of chromosomes flexible hinge domain containing 1)
- ZNF343 (zinc finger protein 343)
- DAP (death associated protein)
- NRBF2 (nuclear receptor binding factor 2)
- IFNAR1 (interferon alpha and beta receptor subunit 1)
- TMX2 (thioredoxin related transmembrane protein 2)
- ACSL3 (acyl-CoA synthetase long chain family member 3)
- CHL1 (cell adhesion molecule L1 like)
- ZNF134 (zinc finger protein 134)
- SPATA7 (spermatogenesis associated 7)
- TUBE1 (tubulin epsilon 1)
- MARCHF9 (membrane associated ring-CH-type finger 9)
- IGSF22 (immunoglobulin superfamily member 22)
- RCSD1 (RCSD domain containing 1)
- MUC19 (mucin 19, oligomeric (gene/pseudogene))
- PPM1N (protein phosphatase, Mg2+/Mn2+ dependent 1N (putative))
- PSD (pleckstrin and Sec7 domain containing)
- SLC46A1 (solute carrier family 46 member 1)
- ITGA6 (integrin subunit alpha 6)
- ATAD5 (ATPase family AAA domain containing 5)
- TMEM154 (transmembrane protein 154)
- RASD2 (RASD family member 2)
- PSMB3 (proteasome 20S subunit beta 3)
- NUTM1 (NUT midline carcinoma family member 1)
- PAQR7 (progestin and adipoQ receptor family member 7)
- SLC16A3 (solute carrier family 16 member 3)
- MINPP1 (multiple inositol-polyphosphate phosphatase 1)
- TOX3 (TOX high mobility group box family member 3)
- CHMP2A (charged multivesicular body protein 2A)
- FGF23 (fibroblast growth factor 23)
- SLC67A1 (solute carrier family 67 member 1)
- FAM241A (family with sequence similarity 241 member A)
- SEMA4D (semaphorin 4D)
- AMPH (amphiphysin)
- OPLAH (5-oxoprolinase, ATP-hydrolysing)
- HSD3B7 (hydroxy-delta-5-steroid dehydrogenase, 3 beta- and steroid delta-isomerase 7)
- CRIPTO (cripto, EGF-CFC family member)
- LTAP1 (lipid transport auxiliary protein 1)
- SAP18 (Sin3A associated protein 18)
- CYRIB (CYFIP related Rac1 interactor B)
- TMED4 (transmembrane p24 trafficking protein 4)
- CERT1 (ceramide transporter 1)
- EEF1G (eukaryotic translation elongation factor 1 gamma)
- PLCG2 (phospholipase C gamma 2)
- ANKDD1B (ankyrin repeat and death domain containing 1B)
- ANPEP (alanyl aminopeptidase, membrane)
- SRBD1 (S1 RNA binding domain 1)
- CREB3L4 (cAMP responsive element binding protein 3 like 4)
- SPRTN (SprT-like N-terminal domain)
- SMDT1 (single-pass membrane protein with aspartate rich tail 1)
- KIF1C (kinesin family member 1C)
- CSE1L (chromosome segregation 1 like)
- PDGFC (platelet derived growth factor C)
- PSMB1 (proteasome 20S subunit beta 1)
- PAIP2 (poly(A) binding protein interacting protein 2)
- ATAT1 (alpha tubulin acetyltransferase 1)
- SGO1 (shugoshin 1)
- CST6 (cystatin E/M)
- H3C4 (H3 clustered histone 4)
- HSD17B10 (hydroxysteroid 17-beta dehydrogenase 10)
- MRPL40 (mitochondrial ribosomal protein L40)
- BCAR1 (BCAR1 scaffold protein, Cas family member)
- EXOSC2 (exosome component 2)
- FECH (ferrochelatase)
- TMEM53 (transmembrane protein 53)
- NELFE (negative elongation factor complex member E)
- PIK3CD (phosphatidylinositol-4,5-bisphosphate 3-kinase catalytic subunit delta)
- MALRD1 (MAM and LDL receptor class A domain containing 1)
- PIP5KL1 (phosphatidylinositol-4-phosphate 5-kinase like 1)
- PTDSS2 (phosphatidylserine synthase 2)
- PSMC6 (proteasome 26S subunit, ATPase 6)
- SYNCRIP (synaptotagmin binding cytoplasmic RNA interacting protein)
- SHPK (sedoheptulokinase)
- HECTD2 (HECT domain E3 ubiquitin protein ligase 2)
- DGCR6L (DiGeorge syndrome critical region gene 6 like)
